# SLC35F6

Organism: Homo sapiens
Source: CM4AI KOLF21J CRISPRi Gene Perturbation Atlas, Harmonizome

Up-regulated genes (194):
ABCC9 ADAMTS7 ADIRF AGGF1 ANXA2R ANXA8 APOBEC1 APOL3 AQP1 ARRDC4 ASCC1 ASIC3 ATG9A ATXN7L2 AVPR1B BLM BRDT C16orf96 C3orf80 C6 C6orf58 C7orf25 CALHM1 CARD16 CARD18
CARD6 CATIP CD226 CEBPE CFAP61 CFAP99 CFC1 CFH CGB2 CH25H CHAT CHD2 CHRNA1 CIB3 CIROZ COPS5 CPA1 CPO CTRB1 CTSK CYP1A1 CYP2C9 DCHS2 DEFB109B DEFB134
DHX29 DMD DMRT1 DNAAF1 DNAJB13 DPEP2 DRC1 DRC7 DRD3 EDAR EGR3 EML5 ERVFRD-1 ERVH48-1 FAM163A FAM240C FAM90A26 FITM1 GABRA6 GABRR1 GAL3ST2 GALNTL5 GATA4 GH1 GJC2
GMNC GREM1 GRHL2 H2AC1 HAVCR1 HBA1 HEATR9 HLA-DMB HLA-G HPR HSF4 HYAL3 IL1B IRAG2 IRX4 JAML JRK KCNC2 KCNK15 KCNK9 KCTD17 KIAA1755 KL KLHL31 KRT3
LGALS2 LRRC46 LRRC56 LRRC70 LRRC71 LRRN4 LTK LYPD2 MED4 MLC1 MRLN MYH6 MYO1A MYPN MZB1 NACAD NAT16 NCOA7 NDUFA5 NPPB NUTM2A NXPE2 NYX ODAPH OR14A2
OR2J2 OR52K1 P2RX6 PCDHGB5 PLVAP POF1B POMT1 POTEI PPP1R14C PRKCI PROX2 PRSS1 PTCRA PTGS1 RFX6 RGS8 RGSL1 RNF10 RNF224 ROPN1B RORC RRAD RSPH6A SERPINA10 SERTAD1
SH3BP1 SHCBP1L SIGLEC9 SLAIN1 SLC22A11 SLC45A2 SLC51B SLFN11 SMIM5 SNX32 SOWAHC SPART SRARP SRD5A2 TACR2 TACSTD2 TAFA3 TAS2R1 TCP11 TDRD9 TEX13D TFAP2A TGM1 THPO TIMD4
TMEM151A TMEM221 TNIP3 TPSG1 TPST1 TRIM74 TRPC5OS TTC36 UGT1A7 WASHC2A WDR31 XKR3 YIPF7 ZBTB48 ZFPM2 ZMYND10 ZNF366 ZNF705D ZNF835
